Genes Changed In Chat-expressing Interneurons Of R6/2 Vs WT PMID32681824
Homo sapiens, Enrichr library HDSigDB Human 2021

Study: PMID:32681824
Set type: gene signatures collected for Huntington's disease research
Resource: https://www.hdinhd.org/

Genes (1145):
ABI1 ABLIM3 ABR ABTB2 ACACA ACADSB ACBD5 ACHE ACLY ACOT7 ACTN1 ACYP2 ADAMTS10 ADAMTS17 ADAP1 ADARB2 ADCY2 ADCY8 ADCY9 ADGRB3 ADGRL3 AFTPH AGAP1 AJAP1 AKAP10
AKT3 ALCAM ALK AMBRA1 AMER2 AMMECR1 AMN1 AMPH ANKFY1 ANKHD1 ANKHD1-EIF4EBP3 ANKRD24 ANKRD44 ANKRD6 ANKS1B ANO4 APBA1 APC APEX2 ARAF ARHGAP10 ARHGAP12 ARHGAP20 ARHGAP26 ARHGAP35
ARHGEF10L ARHGEF12 ARID5B ARL13B ARNT ARPP19 ARPP21 ARX ASH1L ASIC1 ASIC2 ASTE1 ASTN2 ASXL3 ATAD2B ATCAY ATF7IP ATG10 ATP13A3 ATP1A1 ATP1B1 ATP1B3 ATP2C1 ATP5F1B ATP5F1C
ATP5PO ATP6AP1 ATP6V0B ATP6V1B2 ATP6V1H ATP8A1 ATP8A2 ATRN ATXN1 ATXN2 ATXN3 B3GALT1 B3GNT2 BACE1 BASP1 BBS7 BBX BCAR3 BCL9 BDH1 BDP1 BICD1 BIRC6 BLZF1 BRAF
BRD4 BRINP1 BRINP2 BRINP3 BRWD1 BSN BTAF1 BTBD3 BTBD9 BTRC C2CD5 CA10 CA11 CABP1 CACNA1A CACNA1C CACNA1D CACNA2D1 CACNA2D2 CACNA2D3 CACNB2 CACNB3 CACNB4 CACNG2 CACNG7
CADM1 CADM2 CADM3 CADPS2 CALB1 CALN1 CAMK2D CAMSAP2 CAMTA1 CAPRIN1 CARMIL1 CASC3 CBFA2T3 CBL CBLB CCDC136 CCDC85A CCDC88A CDC73 CDH12 CDH13 CDH18 CDH6 CDH8 CDH9
CDK14 CDK8 CDKAL1 CDKL5 CDS2 CDYL2 CELF2 CELF4 CEP112 CERT1 CFAP54 CHAT CHD3 CHD4 CHD8 CHL1 CHN2 CHPT1 CHRM2 CHUK CKB CLASP2 CLCN5 CLIP1 CLIP4
CLSTN2 CLVS1 CNNM1 CNOT10 CNOT2 CNTN1 CNTN3 CNTN4 CNTN5 CNTN6 CNTNAP2 CNTNAP3 CNTNAP3B CNTNAP3C CNTNAP4 CNTNAP5 COG3 COG4 COG6 CORO1C CORO2A COX7B CPE CPLX2 CPNE4
CPNE5 CPQ CPSF6 CR1 CR1L CRADD CREBBP CRIM1 CRTC3 CSDE1 CSMD1 CSMD2 CSMD3 CSNK2A1 CSNK2A2 CSNK2A3 CSRNP3 CSTF3 CTIF CTNNA1 CTNNA2 CTNNBL1 CTTNBP2 CUL5 CXCL14
CXXC5 CYP51A1 CYRIB DAB1 DAB2IP DAG1 DCAF6 DCC DCLK1 DCP1A DCTN2 DDAH1 DDHD2 DDI2 DDX17 DENND1A DENND5B DEPDC5 DGKB DGKI DIP2C DLAT DLG1 DLG2 DLG4
DLG5 DLGAP3 DLST DMXL2 DNAJB4 DNAJB6 DNAJC1 DNAJC10 DNAJC6 DNER DNM2 DNM3 DNMT3A DOCK10 DOK6 DPF3 DPP10 DRD2 DRG1 DSCAM DTNB DTNBP1 DYNC1I1 DYRK1A EBF4
EDA EFNA5 EFR3B EGFEM1P EHBP1 EHMT1 EID1 ELAVL2 ELAVL3 ELF2 ELOVL5 ELP4 EML1 EML2 EPHA4 EPHA5 EPHA6 EPHA7 EPO EPS15L1 ERBB4 ERC2 ERCC6 ERLEC1 ERLIN1
ESCO1 ESRRG EVI5 EVL EXOC6B EXT1 FAAH FAIM2 FAM135A FAM13A FAM13B FAM156A FAM156B FAM171A1 FAM184A FAM193A FAM20B FAT3 FBXL20 FBXO11 FBXO25 FCHO2 FCHSD2 FDFT1 FER
FEZ1 FGF13 FGF14 FGFR1 FGFR2 FHIT FIGN FLNB FLOT1 FMNL2 FNIP1 FOXN3 FRAS1 FRMD5 FRMPD4 FRYL FUBP3 FUS GAB2 GAB4 GABRA2 GABRA4 GABRB1 GABRB2 GALNT1
GALNT10 GALNT13 GALNT16 GALNT17 GALNT18 GALNT7 GALNTL6 GAN GANC GAS2 GCLM GDNF GGACT GGNBP2 GGT7 GIGYF2 GLCE GLE1 GLG1 GMPR GNAO1 GNAZ GNB5 GNG2 GNG3
GON4L GPATCH8 GPC6 GPCPD1 GPI GPM6A GPM6B GPR158 GPR45 GPR83 GPRASP1 GPRIN3 GPS2 GPT2 GRB10 GREB1L GRIA3 GRID1 GRIK1 GRIK2 GRIN2B GRIN3A GRIP1 GRK5 GRM5
GRM7 GSG1L GTF2F2 GTF2I GUF1 GULP1 GXYLT1 HACD1 HACE1 HCN1 HCRTR2 HDAC4 HDAC8 HDAC9 HECTD2 HELZ HERC3 HIP1R HIVEP2 HIVEP3 HMGCLL1 HMGCR HMGCS1 HMGN3 HMOX2
HNRNPM HNRNPU HOMER1 HOMER2 HOOK2 HS3ST4 HS3ST5 HS6ST3 HSPA14 HSPA8 HUWE1 IGF1R IGF2BP3 IL1RAPL1 ILF2 INPP4B INPP5A INPP5K IPO8 IQSEC1 IQSEC2 IQSEC3 IRF2 ISL1 IST1
ITFG2 ITGBL1 IVNS1ABP IZUMO4 JAK1 JAK2 JAKMIP1 KANSL3 KAT2B KATNIP KCMF1 KCNB2 KCNC2 KCNH7 KCNH8 KCNIP4 KCNJ12 KCNJ18 KCNJ3 KCNK10 KCNQ3 KCNQ5 KCNT2 KCTD16 KCTD6
KCTD8 KDM1A KDM6B KHDRBS1 KIAA0825 KIAA1217 KIF13B KIF21A KLC1 KLF12 KLHL13 KLHL29 KLHL4 KRT222 L3MBTL3 LANCL1 LARGE1 LARP1B LAS1L LCOR LCORL LDLR LDLRAD3 LDLRAD4 LENG8
LGALS8 LHFPL3 LHFPL6 LIMCH1 LIMK2 LIN52 LIN7A LINGO2 LIX1 LNPEP LPP LRFN5 LRIG2 LRMDA LRP1B LRP8 LRRC1 LRRC3B LRRC4C LRRC7 LRRC75A LRRC8C LRRFIP1 LRRTM1 LRRTM3
LRRTM4 LRTM1 LSAMP LUC7L2 LUZP2 LYN LYSMD4 MACROD2 MAGEB18 MAGI2 MAGI3 MAML2 MAN1C1 MANBA MAP1A MAP1B MAP4K3 MAP6 MAPK1 MAPK10 MAPK4 MAPK8 MAPK8IP1 MAPKBP1 MARK2
MARK3 MAST2 MATN2 MATR3 MBD5 MCCC2 MCF2L MCTP1 MDGA1 MDK MDM4 MECR MED13 MED13L MEF2A MEF2D MEGF10 MEMO1 MGAT4C MGAT5 MGAT5B MICAL2 MICU3 MID1 MITF
MLF2 MLLT10 MLLT3 MME MMP16 MNAT1 MORN1 MPC1 MPPED2 MRPL3 MRPS9 MSI2 MSMO1 MT-ATP6 MT-CO2 MT-ND4 MTA3 MTCL1 MTERF1 MTHFS MTM1 MTMR9 MTTP MTUS2 MTX2
MYCBP2 MYO16 MYRIP MYT1L N4BP2L2 NAALADL2 NAPG NARS2 NAV1 NAV3 NBEA NCALD NCAM1 NCAM2 NCOA1 NCOA2 NCOR1 NCS1 NDRG3 NDST3 NEBL NEDD4L NEGR1 NEK1 NEK11
NELL1 NF1 NF2 NFASC NFAT5 NFKB1 NIN NKAIN2 NKTR NLGN1 NMNAT2 NOL4 NOL4L NOPCHAP1 NOS1AP NOVA1 NPAS2 NPTN NR1D2 NR3C2 NR6A1 NRBP2 NRCAM NRDC NREP
NRF1 NRG1 NRG2 NRG3 NRG4 NRGN NRXN1 NRXN3 NTMT1 NTN1 NTRK2 NTRK3 NUB1 NUDT5 NUP93 NXN NXPH1 NYAP2 OGFRL1 OGT OLFM2 OLFM3 ONECUT2 OPCML OPRD1
OPRM1 ORC2 OSBPL10 OSBPL11 OSBPL6 OSBPL9 OXR1 PACS2 PAFAH1B1 PAG1 PAK5 PAM PARD3 PARD6G PARP8 PBX3 PCBP3 PCCA PCDH15 PCDH9 PCLO PCMTD1 PCNX1 PCP4 PCSK2
PDE1A PDE3A PDE4B PDE9A PDHB PDLIM5 PDLIM7 PDPR PDS5A PDSS2 PDZRN4 PELI1 PENK PEPD PFKP PGAP1 PHC2 PHF14 PHF20L1 PHF21A PHF24 PHIP PHLPP2 PIANP PID1
PIGK PIGN PIK3C2A PIK3CA PIK3IP1 PIP4K2A PITPNA PITPNM2 PJA2 PLA2G3 PLCB1 PLCB4 PLEKHA6 PLEKHM2 PLPP4 PLXNA2 PLXNA4 PMEPA1 PNPLA3 PNPT1 POC5 POGZ POLR3H POP5 POPDC1
POU6F2 PPARD PPFIA2 PPM1A PPM1E PPM1H PPM1L PPP1R12B PPP1R9A PPP2R2B PPP3CA PPP3CB PPP4R1 PPP4R3A PPP4R3B PPP4R4 PPP6C PRIMA1 PRKCA PRKCB PRKD1 PRMT2 PRPF18 PRR16 PRRC2B
PSEN1 PSMC6 PSMD4 PSME4 PSTK PTCHD4 PTK2 PTMS PTN PTPA PTPDC1 PTPN11 PTPN4 PTPN9 PTPRD PTPRF PTPRM PTPRO PTPRS PTPRT PTPRZ1 PUM2 QTMAN RAB10 RAB28
RAB3B RAB3C RABEP1 RADIL RALGAPA1 RALGAPB RALGPS1 RALGPS2 RALYL RAPGEF2 RAPGEF6 RAPH1 RASA1 RASA3 RASD2 RASGEF1B RASGRF1 RB1 RBFOX3 RBM10 RBM14 RBM14-RBM4 RBM25 RBM26 RBM28
RBM33 RBM39 RBM5 RBMS3 RCAN2 RCOR1 REEP1 REPS2 REV3L RGS11 RGS12 RGS20 RGS6 RGS7 RGS7BP RICTOR RIMBP2 RIMS1 RIOK2 RIT2 RNF150 RNF157 RNF38 ROBO2 RORA
RPGRIP1L RPH3A RPS6KA5 RSF1 RSRC1 RSRP1 RTN3 RTN4 RUNDC3B RUNX1T1 RYR2 RYR3 SAMD12 SAP130 SAV1 SBF2 SCAPER SCN1A SCN9A SCRN1 SDCCAG8 SDK1 SEMA6A SERPINE2 SERTAD2
SESTD1 SETD2 SETD7 SEZ6 SEZ6L SF3B1 SF3B3 SFMBT2 SGCD SGCE SGK1 SGTB SH3BGRL2 SH3D19 SH3GL2 SH3GLB2 SH3PXD2A SH3RF1 SHC3 SHISA4 SIK3 SLC12A5 SLC16A7 SLC1A2 SLC22A14
SLC24A3 SLC24A5 SLC25A1 SLC25A27 SLC2A13 SLC30A9 SLC35F1 SLC38A1 SLC38A2 SLC41A2 SLC50A1 SLC6A15 SLC6A6 SLC7A14 SLC8A1 SLCO3A1 SLIT1 SLIT3 SLK SMAD7 SMARCA1 SMARCA2 SMARCC1 SMARCD3 SMURF2
SNAP91 SNCA SNRNP48 SNRPN SNTA1 SNTB1 SNTG1 SNTG2 SNURF SOCS2 SOCS6 SON SORCS3 SPAG5 SPAG9 SPATA2 SPECC1 SPECC1L SPEG SPHKAP SPOCK3 SPRED2 SPTB SPTBN4 SPTLC1
SRCIN1 SREBF2 SRGAP1 SRGAP2 SRGAP3 SRPK2 SRRM4 SRSF1 SRSF11 SRSF2 SRSF5 SSBP4 SSH2 ST6GAL2 ST6GALNAC3 STAG1 STAG2 STARD9 STAT5B STK3 STOX2 STRN3 STXBP4 SULF2 SV2C
SYCP2 SYCP3 SYN3 SYNDIG1 SYNE1 SYT1 SYT14 SYT4 SYT7 TACC1 TACR1 TACR3 TAF15 TANC1 TANC2 TANGO2 TAOK3 TATDN1 TBC1D4 TBC1D9B TBCK TBL1XR1 TCF4 TECPR2 TECR
TEF TENM1 TENM2 TENM3 TENM4 TERF2 TEX2 THAP3 THOC2 THOC7 THRA THSD4 THSD7A THSD7B TIA1 TIMM9 TIMP2 TIMP3 TLE4 TMCC1 TMEM108 TMEM117 TMEM131 TMEM131L TMEM132B
TMEM132E TMEM167A TMEM169 TMEM175 TMEM178B TMEM181 TMEM191B TMEM191C TMEM200A TMEM243 TMEM65 TMTC1 TMTC2 TMX3 TNFRSF21 TNIK TNPO1 TOMM40 TOP2B TRA2A TRA2B TRAF6 TRAFD1 TRAPPC9 TRIM2
TRIM28 TRIM37 TRIP12 TRIP4 TRMT1L TRPC3 TRPC4 TRPC6 TRPM3 TRPS1 TSHR TSHZ2 TSHZ3 TSPAN13 TSPAN5 TSPAN7 TTC1 TTC14 TTR TULP3 U2SURP UBE2E1 UBE3A UBR1 UBR2
UGP2 UNC13B UNC13C UNC5C UNC79 UPP2 USF3 USP29 USP48 UST UTP14A UTP14C UTRN UXS1 VAMP4 VCL VPS13A VPS13B VPS13D VPS29 VSTM2L VTI1A VWA5B2 VWC2L WDR12
WDR17 WDR26 WDR45B WDR7 WDR89 WHAMM WNK1 WSCD2 WWOX WWP1 XPO1 YWHAE YY1AP1 ZC3H7B ZEB1 ZFAND3 ZFAND6 ZFHX2 ZFHX3 ZFHX4 ZFP1 ZFPM2 ZFR ZFYVE28 ZFYVE9
ZHX3 ZKSCAN1 ZMAT4 ZMIZ1 ZMYM4 ZMYND8 ZNF148 ZNF23 ZNF385B ZNF407 ZNF521 ZNF536 ZNF609 ZNF638 ZNF644 ZNF654 ZNF697 ZNF704 ZNF804A ZWINT
